Organism: Homo sapiens
Source: Harmonizome dataset CM4AI KOLF21J CRISPRi Gene Perturbation Atlas
Set type: gene perturbation
Association: gene-gene perturbation associations by differential expression of gene A following perturbation of gene B
Measurement: gene expression by RNA-seq

Increased expression (233):
CD6 PDIA2 OR2A42 OR1A1 PCDHB4 PCDHB9 TNNI2 PKP1 TM4SF1 TBX18 AZGP1 TNFRSF6B CX3CL1 AGTR1 INHBB TNFRSF13B SLC6A1 MAP3K7CL SLC5A1 ZNF503 WDR87 SLC26A9 PI16 CCL5 KCNJ4
CLEC5A SOWAHB OC90 S100A1 SLC44A4 GIMD1 TBATA BMP3 MYO16 OVCH2 RLN3 CPB1 BATF XCL1 TUBB8 MYCT1 TCAF2 FAM221B TRPV6 TDRD9 ARPP21 UMODL1 SP6 ABCC9 FAM90A12
APOBEC3A MIOX MYL10 OR52E5 GCSAM LTK LTF DLK2 HCFC2 ABCB11 STX11 SPI1 TEX53 FAM237A CALHM4 H3C3 LY6L KASH5 SMIM38 TMEM275 SELP C3AR1 IL1R1 PGA5 TEX101
CLDN2 CLDN9 PCDHB10 SLC35D3 RAB44 P2RY2 KLHL35 COL19A1 HLX BBS5 MAL PLB1 CNTFR CCR9 CCR8 IFNL2 C1QL3 BHLHA9 ADGRG1 OLAH GOLGA6L4 ABCC2 OIT3 IL40 CXCR5
SPATA31A1 AQP7 BTNL9 HCRT ANKRD55 GJE1 KCNK9 MORN4 FCRLB HSPB9 PDCD1 PTGDS CYP26B1 POTEI ALDH3A1 VTCN1 NOX1 DGCR6 LSMEM1 VWA3A ISLR LOC102723971 TEKT5 MUC17 CHI3L2
MUC13 PCDHGA7 C2CD4D ENTPD3 TAF7L ZCCHC12 CPA3 C20orf144 FSHR UTS2B ITGB2 AQP1 RTP3 GHRH ZC3H11B NLRP6 SLCO1C1 KIF12 POPDC2 TMEM88 OXER1 BTG4 PSD2 WFDC11 LRRC24
HAND1 SPAG8 GOLGA8Q ITIH6 MC2R FAM9B FAM81B RASGRF1 SCTR SRD5A2 RAB40C ADRA1B CLCNKB ADAM18 POU4F1 SLA SMPD1 KCNK10 SLC17A1 SMIM29 ATP2C1 RELN PPP6R2 AK9 ARSL
FGF13 FKBPL SLC52A3 GPHN FBLIM1 HARS1 TENT2 PRX KIF19 LRRC4C ANAPC1 SLC61A1 SFTA2 NIBAN3 PEMT LBH HES3 NOB1 WNT4 RASD1 ARHGDIB PRSS51 MUC16 C7orf78 MKLN1
RNPS1 GPATCH2L BMP1 LMNB2 TGFB1 BTG3 ERCC1 RETREG2 SCYL1 USP47 SNIP1 PTPRA LARP4B GTF2H5 BCL7C P4HA2 ELOVL6 MAP3K6 HAUS3 CGNL1 ANXA7 RPGRIP1L MRPL58 PTAFR FUT9
MOSPD3 SORBS1 ZNF175 B4GALT6 ONECUT1 DHX16 IGDCC4 MMP15

Decreased expression (124):
SULT6B1, CHAD, VWC2, FGF18, AKR7L, PARP3, LRRD1, EBF4, OR2A25, CCL27, SOX21, TLE6, AGA, CORT, RGPD5, PNLDC1, LHX1, PCDHGA11, MYOM3, TWIST2, C5orf47, PRCD, ANPEP, C17orf78, FCRL5,
PPP1R3D, KCNJ2, PKHD1L1, SYT15B, ACP3, GPRASP3, MUCL3, C17orf114, OR4D1, KRTAP13-4, GFY, PLA2G2A, ADAM12, CNR2, BHLHA15, IRAG2, TMEM217, POU2F3, SMTNL1, PDE1B, ANO3, RSPH10B, MYZAP, SPRR2F, MCHR1,
MXRA8, HEBP1, ZBED4, ADAMTS4, ZNF658, CERS2, OAZ1, FAAH, PPIB, STARD8, CALM2, CDKN3, SHOX, ABCC8, SEPTIN4, C6orf89, TPD52L2, AGGF1, MYO18B, FBLN5, H4C11, VRTN, CXorf38, NUDT17, PMP22,
PTGR3, STAT4, HDAC10, GDPD4, HGF, CCNI, LTBP4, YPEL1, YIPF2, CFAP54, LURAP1, CAVIN1, ATP5IF1, DCDC2B, PRR5L, STARD9, TSLIG3B, PER3, PIH1D1, DRC10, DOCK5, SHKBP1, SAYSD1, CDH6, TRABD2B,
ATP6V1G2, TNFAIP8L2-SCNM1, TMCO6, NOL10, ATRNL1, DERL1, P3H3, RFXANK, EMILIN2, UQCC2, RPS7, CCDC127, DHX57, CYP4X1, RTN4, MCM8, PHYHD1, HROB, RND1, NAA80, PRUNE2, TMED5, ZNF107, MRPS11

Gene set: SPECC1
sperm antigen with calponin homology and coiled-coil domains 1. The protein encoded by this gene belongs to the cytospin-A family. It is localized in the nucleus, and highly expressed in testis and some cancer cell lines. A chromosomal translocation involving this gene and platelet-derived growth factor receptor, beta gene (PDGFRB) may be a cause of juvenile myelomonocytic leukemia. Alternatively spliced transcript variants encoding different isoforms have been described for this gene. [provided by RefSeq, Aug 2011] (NCBI Entrez Gene Database, 92521)
